DETA NONOate 24890998 mouse GSE22087 sample 3212
Mus musculus, Enrichr library Drug Perturbations from GEO

Study: GSE22087
Set type: genes differentially expressed after treatment with a drug or compound
Resource: http://www.ncbi.nlm.nih.gov/geo/

Up-regulated or higher (600):
1110028F18Rik, 1110038B12Rik, 1600025M17Rik, 1700007E05Rik, 1700009J07Rik, 1700016P04Rik, 1700017L05Rik, 1700023A20Rik, 1700029F12Rik, 1700030J22Rik, 1700058M13Rik, 1700110I01Rik, 1700116B05Rik, 1700120E14Rik, 1700122O11Rik, 2310016D03Rik, 2310030G06Rik, 2410006H16Rik, 2610028H24Rik, 2610312I10Rik, 2700005E23Rik, 3110049I03Rik, 4833405L11Rik, 4833411I10Rik, 4833412C15Rik,
4921534H16Rik, 4930402K13Rik, 4930403O18Rik, 4930413E15Rik, 4930429F11Rik, 4930435F05Rik, 4930442P07Rik, 4930455H04Rik, 4930483K19Rik, 4930486A15Rik, 4930488L21Rik, 4930503L19Rik, 4930524B17Rik, 4930546C10Rik, 4930556M19Rik, 4930556N13Rik, 4930562C15Rik, 4930563N14Rik, 4930572G02Rik, 4931409D07Rik, 4931432E15Rik, 4932702M13Rik, 4933424H11Rik, 4933428C20Rik, 4933431K23Rik,
4933439N14Rik, 5330433J24Rik, 5330434G04Rik, 5730437C12Rik, 5730526G10Rik, 5730552O08Rik, 5830410O09RIK, 5830442K09Rik, 5830469G19Rik, 5830485P09Rik, 6030498E09Rik, 6330576A10Rik, 6430500D05Rik, 9030201C23Rik, 9130401L11Rik, 9130410C08Rik, 9430087B13Rik, 9430099H24Rik, 9530001P21Rik, 9530019H20Rik, 9530034A14Rik, 9530071P10Rik, 9530097N15Rik, 9630017O17, A130040G06RIK,
A130078K24Rik, A230056P14Rik, A230106O10Rik, A530058O07Rik, A630081D01Rik, A730062M13Rik, A930006A01Rik, AA517545, Aadacl2fm1, Abca12, Abhd2, Acoxl, Adam24, Adamts1, Adamtsl1, Adgb, Adm, Adra1a, Adrb2, Ahnak, AI481207, AI507597, AI661384, AI845619, Aldoa,
Alpk2, Ambp, Amhr2, Ampd3, Amtn, Amy2a4, Angptl2, Angptl3, Ank2, Ankrd33b, Anxa3, Areg, Arg1, Arhgef38, Arid5a, Artn, Ass1, Astx5, Atf3, Atp13a3, AU014876, AU015438, AU015619, AU021977, AU022054,
AU022680, AU022882, Baat, BB031773, BB168181, Bbc3, BC030343, BC053393, BC089491, BC100530, BC147527, Bcl2a1a, Bcl3, Bco1, Blvrb, Btg2, C030005H24Rik, C030005K15Rik, C030008P14Rik, C030041B07Rik, C130026L21Rik, C1s1, C630016I17Rik, C76554, C78024,
C78344, C78516, C80278, C86371, C87114, C87122, C87882, C8g, Ca6, Cacna1e, Camp, Capn13, Cartpt, Cass4, Ccdc192, Ccdc34, Ccdc54, Ccn1, Ccng1, Ccr7, Cd109, Cd2, Cd207, Cd226, Cd44,
Cd68, Cd86, Cdh1, Cdh16, Ceacam14, Cebpb, Cers3, Cfap53, Chac1, Chaserr, Chrne, Clasp2, Clec10a, Clec2e, Clec2i, Clec4a2, Clec4d, Clps, Clvs1, Cnn1, Cnn2, Cnr2, Cobll1, Col18a1, Copz2,
Corin, Coxfa4l3, Cpa3, Cpeb1, Cplx3, Crabp2, Csf2, Ctsll3, Cutal, Cxcl10, Cxcl17, Cylc2, Cyp19a1, Cyp27a1, Cyp3a16, Cyp3a44, D15Ertd154e, D15Ertd529e, D1Ertd228e, D2Ertd105e, D2Ertd112e, D4Ertd571e, D5Ertd301e, D6Ertd527e, D7Ertd413e,
D8Wsu26e, D930023I05Rik, D9Ertd338e, Dcdc2c, Dct, Dcxr, Ddit3, Ddit4l, Ddost, Ddx43, Defa5, Defb29, Defb6, Disp1, Dkkl1, Dscaml1, Dsg1a, Dsg1b, E230013L22Rik, Ear1, Eda2r, Efemp1, Efna1, Egr1, Eif2ak3,
Eif3h, Emd, Epha2, Ephx1, Erc2, Esm1, Espn, Esr2, Eva1a, Fabp6, Fam13c, Fam186a, Fam217a, Fam81b, Fas, Fbln7, Fbxo24, Fgb, Flnb, Flnc, Flt3l, Fnbp1, Fndc9, Fos, Fosb,
Fosl1, Foxa2, Fpr1, Fscn2, G6pc1, Gadd45a, Gadd45b, Gadd45g, Gal, Gbe1, Gclm, Gcsam, Gdf15, Gem, Ggta1, Gimap9, Gje1, Gk2, Glod5, Gm1070, Gm11545, Gm13187, Gm14632, Gm15535, GM16707,
GM19818, GM19865, GM20193, Gm20555, Gm36856, Gm5148, Gm5219, Gm5544, Gm6600, Gm7334, Gm7582, GM7844, GM9461, Gng8, Gpr160, Gpr87, Gprc6a, Grem1, Grin2a, Grm7, Gss, Gsta1, Gsta2, Gsta3, Gsta4,
Gstm3, Guca1a, Guca2a, Gzmg, H1f2, H1f4, H2bc13, H2bc4, H4c3, H4c8, Hbb-bh1, Herpud1, Hmox1, Hoxd12, Hpse, Hs3st6, Hspa8, Hspb8, Hspb9, Hvcn1, Hypk, Icam1, Ier3, Ifna11, Ifng,
Ifnz, Igf1os, Igfbp1, Iglc2, Igsf10, Igtp, Il11, Il13, Il17b, Il18r1, Il1a, Il3, Il4i1b, Il6, Il7, Irf6, Itga8, Jun, Junb, Kcnn3, Kif28, Kifc5b, Klf4, Klhl4, Klrc2,
Krtap20-21, Krtap9-3, Kxd1, Large2, Layn, Lce1c, Lce1l, Ldhc, Lifr, Lig3, Lilrb4a, Lmntd2, LOC100040645, LOC100504796, LOC101056011, LOC102634034, LOC433053, LOC552911, Lonrf3, Lpar1, Lpcat2b, Lrp2, Lrrc52, Lrrc71, Lrrc72,
Lvrn, Ly9, Ly96, Lyg2, M1ap, Maff, Mcam, Mei4, Mesp1, Mmp13, Moxd2, Mrgprh, Msgn1, Msmo1, Mug1, Mybpc1, Mybpc2, Myo5c, Myoc, Myod1, Nagpa, Nanog, Ncmap, Neat1, Nectin4,
Nek5, Nfil3, Niban1, Nlrp10, Nlrp5, Npas4, Npr1, Nr1d1, Nr1i2, Nr4a1, Nr4a3, Nron, Nupr1, Obox6, Olig3, Ooep, Opn1mw, Or13c7b, Or4c3, Osgin1, Otx2, P2ry2, Padi3, Pappa, Pdc,
Pdk4, Pdxk, Pierce1, Pir, Pitx1, Pkhd1, Pkhd1l1, Pla2g4a, Pla2g7, Plek, Plekhd1os, Plekhm1, Pmaip1, Ppfibp2, Ppp1r14a, Ppp2r2cos, Ppp6r2, Pramel27, Prdm10, Procr, Prps1l1, Prr11, Prr30, Prss37, Ptgr1,
Ptgs2, Pthlh, Qsox1, Rab7b, Rac2, Rap1gapos, Rasal3, Rbm26, Rcn1, Rel, Retn, Rex2, Rfpl4b, Rgn, Rhbdd1, Rhod, Rnf138rt1, Rpl12, Rps13, Rsph4a, Satl1, Scg2, Sdr16c6, Tdh, Sec14l5,
Serpina3a, Serpina5, Serpina6, Serpinb6b, Serpinb8, Serpine1, Serpinf2, Sh2d3c, Sh3bgr, Six4, Slc10a2, Slc12a8, Slc15a3, Slc16a10, Slc16a12, Slc18a3, Slc19a2, Slc22a27, Slc28a2, Slc2a1, Slc2a9, Slc39a8, Slc5a11, Slc5a9, Slc60a2-ps1,
Slc66a3, Slc6a13, Slc7a11, Slc7a1, Snca, Snhg1, Snhg12, Snhg17, Soat2, Spdef, Speer1h, Sprr5, Srf, Srxn1, St7, Sucnr1, Svs6, Sytl1, Taar1, Tagln, Tas2r108, Tasl2, Tbc1d1, Tc2n, Tead4,
Tex13b, Tex16, Tex55, Tex56, Tgif1, Tgm5, Tiaf2, Tktl2, Tmco4, Tmem150cos, Tmem174, Tmem207, Tmem232, Tmprss11a, Tnfrsf10b, Tnfrsf11a, Tnfrsf12a, Treml4, Trf, Trh, Trib3, Trim42, Trpm1, Ttc29, Tyrp1,
Ubash3a, Ube4bos1, Ubqln5, Ugt1a10, Unc79, Upf2, Usp17la, Vmn1r11, Vmn1r14, Vmn1r187, Vmn1r56, Vmn2r88, Vtcn1, W91776, Wscd1, Zbtb2, Zc3h7a, Zdhhc19, Zfas1, Zfp456, Zfp616, Zfp750, Zfp819, Zfp988, Zp3r
